# CPC014 HT29 6H-s1019-10.0

Organism: Homo sapiens
Source: Enrichr library LINCS L1000 Chem Pert
Set type: genes differentially expressed after treatment with a drug or compound
Resource: https://clue.io/

Up-regulated or higher (64):
C2CD5, MBNL2, NR1H2, CCDC144A, RNF34, ERG28, FAM184A, AIRIM, AAGAB, SYNGR3, CCL25, PLXDC1, DACT1, DYNC2LI1, NALF2, CAPN10, EPOR, DNMT3L, GRID2, COA1, BFSP2, TRIM13, CYP2D6, HNRNPA3, ALG8,
CD33, CBLL1, ADH5, BUB1, NOTCH1, CLEC4A, SPPL2B, ADCY2, PROS1, PLS1, OXA1L, TADA3, CDC14A, SNCA, ASRGL1, DRD2, PTK2B, BTN3A3, ERLIN1, PLXNA1, MNAT1, RNASEH2A, ACTB, JUN, EBP,
AKR1C2, BTF3P11, GNAQ, CDHR1, CYP4A11, GPER1, PHGDH, DSG2, ANKRD27, CCR3, CASKIN2, MEAK7, NOC2L, TFDP1

Down-regulated or lower (49):
ABCF1 FAM149B1 NOS3 H2BC8 EN1 BLTP2 DPP6 AK2 TMCO1 TNIP1 CCL5 MRPL19 DTX2 SMNDC1 DOCK5 FAT1 DYRK1B ADRA1A EPAS1 CCDC15 ARHGAP33 CDK5RAP3 MTCL1 ASIC2 SNHG20
URI1 AURKA LPGAT1 ARHGAP35 CHL1 EXTL3 CLN5 NRAS EFCAB11 GABRE EDA CEP85 NPR2 GRN EHMT1 DIP2C FAM13A RGS10 IKBKE BAHCC1 SH3BP5 UBE3C CEP164 KCNA2
